Oligodendrocyte-enriched Genes PMID25700174
Homo sapiens, Enrichr library HDSigDB Human 2021

Study: PMID:25700174
Set type: gene signatures collected for Huntington's disease research
Resource: https://www.hdinhd.org/

Genes (423):
NATD1, GRHPR, DDRGK1, TJAP1, RNF135, CCP110, YPEL2, TCEANC, MASP1, RNF7, HIP1R, DUSP15, FADS6, HSD17B7, SLC25A10, ATP11A, HSD17B12, RBPJL, AGPAT4, PTPDC1, SLC5A11, CNTN2, POP4, SCCPDH, SEMA3D,
PIK3C2B, GNG7, SMAD7, DIP2A, FNTA, TALDO1, FGD3, CYP3A5, YWHAQ, HCN2, RHPN2P1, ANLN, CHDH, LSS, MAP6D1, ANKRD13A, FOXN2, LGI3, KCTD13, PDE4B, ANKRD28, MSANTD3-TMEFF1, ARHGEF10, TSPAN2, LMTK1,
PPP1R16B, ASAH2, H2BC6, H2BC8, GSTP1, PIGZ, ADI1, NMRAL1, WNT3, FRMD8P1, ZSCAN29, CDC42EP2, IL23A, ANO4, SLC25A38, PAPSS1, CHST3, TRIM59, STRN, STMN4, PMVK, KNDC1, TMEM81, LCORL, RAB33A,
AP3M1, CFL2, TRIM13, FBXO7, ATP1B3, CLGN, ERF, TPD52, EPB41L3, OPALIN, TLCD3A, KRCC1, POLR3E, GJC2, ITGAD, MAG, H2BC7, SERPIND1, JOSD2, ERBB3, CEP97, SCARB2, HAUS5, SBDS, SS18L2,
CERCAM, ERMN, ENDOD1, CDR2L, TMEM141, OMG, RNLS, ZDHHC9, CYB5R2, H2BC21, KCNA1, MVK, TESK2, BTBD16, ATPSCKMT, GPR155, DCPS, PEDS1, PHC1, MTMR10, RTKN, NIPAL4, ADSS1, RDX, B3GALT5,
FDPS, TMEM278, ARRDC3, ARHGAP23, MPST, GPD1, S1PR5, TLL2, SLC35A2, VANGL2, NKAIN2, QDPR, MALAT1, CHADL, ACAT2, ANGPT4, CTPS1, HAUS3, SH3GL3, ERG28, HACD1, PDLIM2, KLK6, TRADD, HIPK2,
TMEM125, SLC48A1, SCD, PLEKHA1, CPD, GPR62, EPN2, IL12RB1, PCYT2, STMP1, UGT8, RHPN2, KMT5C, H2BC4, COMMD9, WRAP53, NACAD, GJC3, ADO, TMPRSS5, ENOPH1, LINC01170, PLPP2, GRB14, SEC14L5,
NFASC, ENPP6, CLDND1, LSM5, EFNB3, NIPSNAP3A, PHLPP1, SPART, PCBP4, APLP1, MYRF, ENPP4, NRBP2, PIGA, ARSG, GJB1, MTM1, CDC37L1, ANO10, ELOVL1, HSD17B10, NKX6-2, DHCR24, PTPRD, CRYAB,
WFIKKN2, SLAIN1, SC5D, DBNDD2, KIF13A, MOG, GHDC, CENPQ, CCDC28B, LDAH, NUDT1, CYP2J2, PTCH1, NIPSNAP3B, RFTN1, CATSPER2, ZDHHC20, CCNYL1, SEPTIN7, RNF43, CCNJL, NIPA1, PKD2L1, RAB37, PROB1,
TNFAIP6, CLDN34, SRPK3, RDH11, ERMP1, DNAAF9, ABTB2, CEROX1, DIABLO, RCBTB1, CDK18, ARFGAP3, APOD, SEC11C, CA2, DIXDC1, SERINC5, MAP7, DEPDC1B, TMEM268, CILK1, PCDH9, P4HB, TFEB, RNF13,
SASS6, CPOX, HACL2, ABL1, PEX2, ZNF740, WLS, RAP1A, SLCO3A1, CLDN11, CYP3A43, TM7SF3, KAT2B, TMEFF1, SPTLC1, FRMD8, TNNI1, PFKFB3, RFXANK, SMCO3, NPSR1, GPR37, FAM222A, AAMDC, FMNL2,
LIMCH1, TMCC3, SGK2, NEK3, ABCA2, KIAA0930, RALGDS, MICALL1, LMF1, GNA12, CREB3L2, YIF1A, TUBB4A, KLHL2, PXMP4, DEGS1, FHDC1, GALNT6, DDIT4, CACNA2D4, LZTS2, SLC22A23, JPT2, VMP1, ALDH9A1,
ADH5, FIGN, GYG1, PLLP, RNF141, GNG8, OTUD7B, ZFP14, WIPI1, SLC44A1, OLIG1, EN2, TRIM36, H2BC5, PARD3, TAF13, TMCC2, SIRT2, GLOD4, THBS3, ELOVL6, IL1RAP, WNK1, NKAIN1, DUBR,
PLCL1, FEZ1, NFE2L3, ATP10B, FTH1, RNF122, FAH, KIF13B, SPECC1, GAMT, PTGDS, CCDC163, PRIM2, FRAT1, BPGM, DPY19L1, PABIR2, TXNDC16, BCAP31, MAPK3, CHN2, KIAA1958, ST18, NINJ2, RTKN2,
ASPA, GAL3ST1, CCNYL3, SLPI, PHLDA3, MBP, MON2, FRAT2, SLC45A3, PLEKHF1, SNX15, CCNYL2, ATAT1, H2BC10, KIF19, EBP, EEF1D, HINT3, COMMD6, CERS2, EML1, SECISBP2L, TMEM151A, TMEFF2, PEDS1-UBE2V1,
ARL2, TXNDC17, MPC1, GSN, TMEM117, PLP1, H2BC13, NT5E, PLEKHH1, ZNF276, EFCAB14, USP6NL, BET1, FNBP1, PRIMA1, RHOU, SRD5A1, GSS, TPRN, HMGCS1, DNAJB2, LY6G6F, RAB33B, BFSP2, DNAJC24,
FBXO32, ZNF488, SEPTIN8, CEP72, CHMP1B, TULP4, GOLGA7, SLC25A1, MARCHF8, CLASRP, PACS2, CNP, CYB5A, BTC, DESI1, SACK1D, MOBP, ZDHHC12, B3GNT9, HS3ST1, TF, MAL, AP5Z1
